AZD-8055_NCI-H23
Homo sapiens, Harmonizome dataset Tahoe Therapeutics Tahoe 100M Perturbation Atlas

AZD-8055 perturbation in NCI-H23 cell line (Tahoe Therapeutics)

Set type: drug perturbation
Association: gene-drug perturbation associations by differential expression of gene following drug perturbation
Measurement: gene expression by RNA-seq

Increased expression (100):
AKAP12 ITPR2 THSD4 AFF3 YBX3 IMMP2L MCL1 PDE4D MDGA2 ERRFI1 EIF4G3 RPS3 MACF1 HMGA2 TANC2 IGF1R DOCK5 GOLGB1 KCNMA1 ATXN1 KTN1 FMNL2 AEBP2 HSP90AB1 GBE1
EEF1A1 PDE10A ERO1A MTHFD1L AGAP1 HSPA8 SVIL IFI6 HERC4 RIMS2 HLA-B RPS2 PRH1 SEMA3C EIF2AK2 DSPP HIVEP2 EGFR EXOC4 PYGL DST SCD ERC1 SHANK2 PITPNC1
RABGAP1L DNAJA1 FNDC3B EEF2 RPS8 OSMR RPL37A ZBTB20 RPL37 NPM1 HOMER1 CUX1 ITGA2 PRELID2 WWOX ASH1L RPL26 SIK3 CSGALNACT1 STC1 SUPT3H EXT1 ZCCHC7 INTS6 TPT1
RYR3 RPS12 ZSWIM6 HNRNPA1 ZBTB1 RPS18 ACTG1 USP34 PDLIM5 RPL31 CACNA2D1 RICTOR BBS9 CTTN NEK10 WNT2B RPS10 LOXL2 PTPRN2 RPL11 LPP PRKCE DOCK1 TM4SF1 ATP11A

Decreased expression (100):
- TFPI2 (tissue factor pathway inhibitor 2)
- TXNRD1 (thioredoxin reductase 1)
- PABPC1 (poly(A) binding protein cytoplasmic 1)
- RTN4 (reticulon 4)
- TOP2A (DNA topoisomerase II alpha)
- PHIP (PHIP subunit of CUL4-Ring ligase complex)
- SMC4 (structural maintenance of chromosomes 4)
- CAPZA1 (capping actin protein of muscle Z-line subunit alpha 1)
- EGR1 (early growth response 1)
- HSPA5 (heat shock protein family A (Hsp70) member 5)
- POLR2A (RNA polymerase II subunit A)
- MYL12B (myosin light chain 12B)
- CCNL1 (cyclin L1)
- KPNB1 (karyopherin subunit beta 1)
- DIAPH3 (diaphanous related formin 3)
- RRM2 (ribonucleotide reductase regulatory subunit M2)
- MIS18BP1 (MIS18 binding protein 1)
- PFN1 (profilin 1)
- MKI67 (marker of proliferation Ki-67)
- KPNA4 (karyopherin subunit alpha 4)
- PTMA (prothymosin alpha)
- TMSB10 (thymosin beta 10)
- MARCHF4 (membrane associated ring-CH-type finger 4)
- SMURF2 (SMAD specific E3 ubiquitin protein ligase 2)
- XPO1 (exportin 1)
- RBM25 (RNA binding motif protein 25)
- SPRED2 (sprouty related EVH1 domain containing 2)
- ARID2 (AT-rich interaction domain 2)
- TMEM165 (transmembrane protein 165)
- NCAPD2 (non-SMC condensin I complex subunit D2)
- LDHB (lactate dehydrogenase B)
- MELK (maternal embryonic leucine zipper kinase)
- SMCHD1 (structural maintenance of chromosomes flexible hinge domain containing 1)
- DEK (DEK proto-oncogene)
- OGA (O-GlcNAcase)
- KLF7 (KLF transcription factor 7)
- ADAM9 (ADAM metallopeptidase domain 9)
- MAP3K14 (mitogen-activated protein kinase kinase kinase 14)
- TMPO (thymopoietin)
- ANLN (anillin, actin binding protein)
- NUP153 (nucleoporin 153)
- BUB1 (BUB1 mitotic checkpoint serine/threonine kinase)
- GATAD2B (GATA zinc finger domain containing 2B)
- SRGAP1 (SLIT-ROBO Rho GTPase activating protein 1)
- PGK1 (phosphoglycerate kinase 1)
- FUT8 (fucosyltransferase 8)
- CALM2 (calmodulin 2)
- ZFR (zinc finger RNA binding protein)
- RUSC2 (RUN and SH3 domain containing 2)
- CSE1L (chromosome segregation 1 like)
- PPP2R5E (protein phosphatase 2 regulatory subunit B'epsilon)
- RFWD3 (ring finger and WD repeat domain 3)
- KDM3A (lysine demethylase 3A)
- CEP95 (centrosomal protein 95)
- NUCKS1 (nuclear casein kinase and cyclin dependent kinase substrate 1)
- BBX (BBX high mobility group box domain containing)
- KHDRBS1 (KH RNA binding domain containing, signal transduction associated 1)
- STIL (STIL centriolar assembly protein)
- GARS1 (glycyl-tRNA synthetase 1)
- SINHCAF (SIN3-HDAC complex associated factor)
- ADAM17 (ADAM metallopeptidase domain 17)
- WDR45B (WD repeat domain 45B)
- LUC7L2 (LUC7 like 2, pre-mRNA splicing factor)
- ATAD2 (ATPase family AAA domain containing 2)
- SGO2 (shugoshin 2)
- HMGA1 (high mobility group AT-hook 1)
- ARL6IP1 (ARL6 interacting reticulophagy regulator 1)
- HSPD1 (heat shock protein family D (Hsp60) member 1)
- CIP2A (cellular inhibitor of PP2A)
- TUBA1B (tubulin alpha 1b)
- ANXA5 (annexin A5)
- CTTNBP2NL (CTTNBP2 N-terminal like)
- VDAC1 (voltage dependent anion channel 1)
- RNF38 (ring finger protein 38)
- KHDC4 (KH domain containing 4, pre-mRNA splicing factor)
- NUP155 (nucleoporin 155)
- RBL1 (RB transcriptional corepressor like 1)
- SMURF1 (SMAD specific E3 ubiquitin protein ligase 1)
- ADGRG6 (adhesion G protein-coupled receptor G6)
- BSG (basigin (Ok blood group))
- TMEM41B (transmembrane protein 41B)
- ATP5F1B (ATP synthase F1 subunit beta)
- KIF2C (kinesin family member 2C)
- TBK1 (TANK binding kinase 1)
- NOP58 (NOP58 ribonucleoprotein)
- KIF18B (kinesin family member 18B)
- DLGAP5 (DLG associated protein 5)
- TNPO3 (transportin 3)
- HP1BP3 (heterochromatin protein 1 binding protein 3)
- CBX3 (chromobox 3)
- SEPTIN7 (septin 7)
- STAT1 (signal transducer and activator of transcription 1)
- RAD21 (RAD21 cohesin complex component)
- ZNF292 (zinc finger protein 292)
- CCT4 (chaperonin containing TCP1 subunit 4)
- CDC27 (cell division cycle 27)
- PPP3R1 (protein phosphatase 3 regulatory subunit B, alpha)
- SYNCRIP (synaptotagmin binding cytoplasmic RNA interacting protein)
- PTPN12 (protein tyrosine phosphatase non-receptor type 12)
- KCMF1 (potassium channel modulatory factor 1)
